EDA2R
Homo sapiens, CM4AI KOLF21J CRISPRi Gene Perturbation Atlas, Harmonizome

Up-regulated genes (275):
ABCA6, ACADL, ACOT1, ACTL10, ADAMTSL2, ADRB2, AFG1L, AGAP4, AGR3, AKR1B15, ANGPTL5, ANKRD65, APBB1IP, APOB, ARL14EPL, ARR3, ARSH, ASCL5, ATP10B, ATP6V1F, BAP1, BHLHA15, BLNK, BRINP1, BTC,
BTLA, BTNL9, BUB1, C11orf86, C6orf132, C7orf57, CACNG2, CACNG4, CBFA2T3, CCDC38, CCDC90B, CCR9, CDHR5, CDK5RAP2, CEACAM16, CEP76, CFAP141, CFL2, CHADL, CHRM4, CHRNB4, CHST7, CIDEA, CIMAP2, CLRN1,
CRYBB3, CSGALNACT1, CTSK, CXCL13, CYP2A13, CYTH1, DDX53, DGCR6, DIO1, DRD3, DSG3, DUSP6, DUXB, EIF4EBP1, ELF5, ELL2, EMP1, ENPP6, EVPLL, EXOC3L1, FAM81B, FBLN7, FGD2, FGFBP2, FMO1,
FMOD, FNDC9, FOXC1, FOXD1, FPR1, FRA10AC1, FXR2, GABRD, GADL1, GATA6, GCNT3, GCNT4, GHRL, GJA5, GJA9, GLOD5, GLRA1, GLYATL1B, GNG8, GNRHR, GPBP1, GPR17, GPR26, GPR68, GPR83,
H3C14, HBB, HCRTR2, HCST, HPRT1, HSD17B13, HTR3E, HYOU1, IFNL4, IGFBP5, IL17RE, IL1R1, IL21R, IRF2, IRX5, ISG20L2, KCNK4, KCNS1, KEL, KISS1, KLK7, LACTBL1, LCN2, LMBR1L, LRRTM4,
LURAP1L, LYPD6, MAGEB1, MAGOHB, MAP1LC3C, MARCOL, MATR3, MCCC2, MEIOSIN, MIA, MIP, MLF2, MORC4, MPZL3, MRPL55, MS4A15, MST1, MSX1, MSX2, MXI1, MYADML2, MYBPC1, MYH13, MYO1A, MYPN,
NANS, NCCRP1, NHLH2, NIBAN3, NKAPL, NLRP9, NOX1, NPIPA7, NR1I3, NT5C1A, NWD1, NXPH1, OAZ1, OLIG1, OR10A2, OR10A4, OR10AG1, OR2AG1, OR2AT4, OR2B6, OR52E4, OXA1L, OXT, PAX8, PCBD1,
PCDH20, PCDHGA11, PCDHGA7, PDCD5, PDE3B, PF4V1, PFKL, PGAM4, PGBD5, PLA2G2C, PLCXD2, PLEK2, PMM1, POF1B, PPP2R3B, PROSER1, PRPF40A, PRRC2A, PRTN3, PSG1, PSMB3, PSORS1C2, PTH2, PTP4A1, PTPN7,
QARS1, RAB41, RASAL1, RASSF10, RD3, RDH16, REEP6, RGPD4, RNF224, RPL3L, RTBDN, SEC31A, SEC61A1, SEC61A2, SEPTIN7, SERPIND1, SERPINE1, SGSH, SH3BP5, SIGLEC16, SLC10A7, SLC22A1, SLC22A7, SLC26A4, SLC30A4,
SLC46A2, SLC4A4, SLX1A, SMCO3, SMIM36, SNTN, SOWAHB, SP6, SPECC1L, SPMAP2L, SPMIP8, ST6GALNAC1, STARD6, STK31, SULT6B1, SYNPO2L, TEX55, TEX9, TF, THSD8, TLL1, TLR5, TMEM33, TMIE, TMPRSS11F,
TMPRSS13, TNFRSF21, TNNI3K, TPRX1, TRIM36, TRMO, TSPAN32, TTYH3, TUBB1, TUBB8B, TXNRD3, UBE2I, UCN, UGT2B7, VAV3, VDR, VTCN1, VWA3B, WNK1, WNT10B, YY2, ZC3H11C, ZFP57, ZNF441, ZNF503
